Gene list: CPC014 HCC515 6H-ei-273-10.0
Species: Homo sapiens
Database: Enrichr library LINCS L1000 Chem Pert
Set type: genes differentially expressed after treatment with a drug or compound
Resource: https://clue.io/

Up-regulated or higher (44):
- H2BC8 (H2B clustered histone 8)
- KHDRBS3 (KH RNA binding domain containing, signal transduction associated 3)
- IFI44L (interferon induced protein 44 like)
- RRP1B (ribosomal RNA processing 1B)
- AOX1 (aldehyde oxidase 1)
- PSMA7 (proteasome 20S subunit alpha 7)
- GCLC (glutamate-cysteine ligase catalytic subunit)
- CXCR5 (C-X-C motif chemokine receptor 5)
- MARS1 (methionyl-tRNA synthetase 1)
- CNDP2 (carnosine dipeptidase 2)
- ITPKA (inositol-trisphosphate 3-kinase A)
- CNOT3 (CCR4-NOT transcription complex subunit 3)
- DDB1 (damage specific DNA binding protein 1)
- EFHD1 (EF-hand domain family member D1)
- XK (X-linked Kx blood group antigen, Kell and VPS13A binding protein)
- AGL (amylo-alpha-1,6-glucosidase and 4-alpha-glucanotransferase)
- HNRNPDL (heterogeneous nuclear ribonucleoprotein D like)
- KAT7 (lysine acetyltransferase 7)
- NUDT7 (nudix hydrolase 7)
- PRPF4 (pre-mRNA splicing tri-snRNP complex factor PRPF4)
- DDX47 (DEAD-box helicase 47)
- CCNH (cyclin H)
- CLN8 (CLN8 transmembrane ER and ERGIC protein)
- ALDH3A2 (aldehyde dehydrogenase 3 family member A2)
- HTR3A (5-hydroxytryptamine receptor 3A)
- TGFBR2 (transforming growth factor beta receptor 2)
- CEP76 (centrosomal protein 76)
- BTF3P11 (basic transcription factor 3 pseudogene 11)
- RAP2A (RAP2A, member of RAS oncogene family)
- NTRK2 (neurotrophic receptor tyrosine kinase 2)
- PRY (PTPN13 like Y-linked)
- LDLRAP1 (low density lipoprotein receptor adaptor protein 1)
- ACHE (acetylcholinesterase (Yt blood group))
- GABBR2 (gamma-aminobutyric acid type B receptor subunit 2)
- RAB5A (RAB5A, member RAS oncogene family)
- AURKA (aurora kinase A)
- HNF4A (hepatocyte nuclear factor 4 alpha)
- PMVK (phosphomevalonate kinase)
- ANGEL2 (angel homolog 2)
- HIF1A (hypoxia inducible factor 1 subunit alpha)
- CNOT8 (CCR4-NOT transcription complex subunit 8)
- CALU (calumenin)
- EPHA3 (EPH receptor A3)
- G6PC2 (glucose-6-phosphatase catalytic subunit 2)

Down-regulated or lower (47):
ABCA5, ADD3, ANKRA2, CCL18, CDH4, CIB2, CLASP2, COX7C, CSNK1A1, DHX9, DIMT1, DOCK6, DR1, DSCR4, ELP4, EPS15, ERAP1, ERBIN, ERLIN1, FAM149B1, FPGS, FRS2, GNA15, GNB5, GOLPH3,
IGFBP2, IL15, ITIH4, NIBAN1, PDIA6, PKLR, PRB1, RAB11B, RAI14, SEC22B, SGCB, STUM, UBE3C, WDR26, ZNF783, ZNF787, ZNF79, ZNF862, ZNHIT2, ZNHIT3, ZNHIT6, ZSCAN12
